Set: CPC019 HEPG2 6H-wortmannin-10.0
Species: Homo sapiens
Database: Enrichr library LINCS L1000 Chem Pert
Set type: genes differentially expressed after treatment with a drug or compound
Resource: https://clue.io/

Up-regulated or higher (53):
- AGK (acylglycerol kinase)
- FDFT1 (farnesyl-diphosphate farnesyltransferase 1)
- AAK1 (AP2 associated kinase 1)
- CLEC7A (C-type lectin domain containing 7A)
- DCAF8 (DDB1 and CUL4 associated factor 8)
- TLCD3A (TLC domain containing 3A)
- DNTTIP2 (deoxynucleotidyltransferase terminal interacting protein 2)
- NPY (neuropeptide Y)
- STAT1 (signal transducer and activator of transcription 1)
- OLFML2B (olfactomedin like 2B)
- CD33 (CD33 molecule)
- DHRS12 (dehydrogenase/reductase 12)
- RASA1 (RAS p21 protein activator 1)
- ELAC2 (elaC ribonuclease Z 2)
- BIN3 (bridging integrator 3)
- KCNMA1 (potassium calcium-activated channel subfamily M alpha 1)
- EIF4B (eukaryotic translation initiation factor 4B)
- HSPA13 (heat shock protein family A (Hsp70) member 13)
- HAVCR1 (hepatitis A virus cellular receptor 1)
- BABAM2 (BRISC and BRCA1 A complex member 2)
- BAZ2A (bromodomain adjacent to zinc finger domain 2A)
- DYRK1B (dual specificity tyrosine phosphorylation regulated kinase 1B)
- PTK2B (protein tyrosine kinase 2 beta)
- NAXD (NAD(P)HX dehydratase)
- CACYBP (calcyclin binding protein)
- B9D2 (B9 domain containing 2)
- DLGAP4 (DLG associated protein 4)
- GAR1 (GAR1 ribonucleoprotein)
- ZNF862 (zinc finger protein 862)
- MDN1 (midasin AAA ATPase 1)
- KCNJ12 (potassium inwardly rectifying channel subfamily J member 12)
- GCAT (glycine C-acetyltransferase)
- FYN (FYN proto-oncogene, Src family tyrosine kinase)
- NTRK2 (neurotrophic receptor tyrosine kinase 2)
- ITGB5 (integrin subunit beta 5)
- ZNF329 (zinc finger protein 329)
- ACTB (actin beta)
- ARHGAP25 (Rho GTPase activating protein 25)
- ABCD3 (ATP binding cassette subfamily D member 3)
- CHD5 (chromodomain helicase DNA binding protein 5)
- EIF5A (eukaryotic translation initiation factor 5A)
- MAGOHB (mago homolog B, exon junction complex subunit)
- FAM50A (family with sequence similarity 50 member A)
- KCNK7 (potassium two pore domain channel subfamily K member 7)
- SPIDR (scaffold protein involved in DNA repair)
- ARHGAP32 (Rho GTPase activating protein 32)
- COL1A1 (collagen type I alpha 1 chain)
- LOXL1 (lysyl oxidase like 1)
- NFIB (nuclear factor I B)
- BBS4 (Bardet-Biedl syndrome 4)
- BIRC2 (baculoviral IAP repeat containing 2)
- CBFA2T2 (CBFA2/RUNX1 partner transcriptional co-repressor 2)
- DTNA (dystrobrevin alpha)

Down-regulated or lower (56):
- RFPL2 (ret finger protein like 2)
- ISL1 (ISL LIM homeobox 1)
- ATP8B2 (ATPase phospholipid transporting 8B2)
- HTR5A (5-hydroxytryptamine receptor 5A)
- ARHGDIA (Rho GDP dissociation inhibitor alpha)
- RAB11B (RAB11B, member RAS oncogene family)
- HNRNPH2 (heterogeneous nuclear ribonucleoprotein H2)
- CYP1A2 (cytochrome P450 family 1 subfamily A member 2)
- CDH6 (cadherin 6)
- ENPP1 (ectonucleotide pyrophosphatase/phosphodiesterase 1)
- CENPS (centromere protein S)
- NPR3 (natriuretic peptide receptor 3)
- ABHD2 (abhydrolase domain containing 2, acylglycerol lipase)
- EFCC1 (EF-hand and coiled-coil domain containing 1)
- FXR1 (FMR1 autosomal homolog 1)
- ATRX (ATRX chromatin remodeler)
- RETREG2 (reticulophagy regulator family member 2)
- ATP6V1D (ATPase H+ transporting V1 subunit D)
- KAT8 (lysine acetyltransferase 8)
- HMOX1 (heme oxygenase 1)
- CHN1 (chimerin 1)
- EBP (EBP cholestenol delta-isomerase)
- P2RY14 (purinergic receptor P2Y14)
- CALU (calumenin)
- HFE (homeostatic iron regulator)
- ADCY9 (adenylate cyclase 9)
- CD164 (CD164 molecule)
- IFT122 (intraflagellar transport 122)
- NHLRC2 (NHL repeat containing 2)
- APOBEC3A (apolipoprotein B mRNA editing enzyme catalytic subunit 3A)
- NPAS2 (neuronal PAS domain protein 2)
- NOL7 (nucleolar protein 7)
- APP (amyloid beta precursor protein)
- OR10J1 (olfactory receptor family 10 subfamily J member 1)
- IL17RC (interleukin 17 receptor C)
- IDH3A (isocitrate dehydrogenase (NAD(+)) 3 catalytic subunit alpha)
- DCAF6 (DDB1 and CUL4 associated factor 6)
- PCLAF (PCNA clamp associated factor)
- ALG8 (ALG8 alpha-1,3-glucosyltransferase)
- AP1M2 (adaptor related protein complex 1 subunit mu 2)
- CDC14B (cell division cycle 14B)
- MTCL1 (microtubule crosslinking factor 1)
- FBLN1 (fibulin 1)
- POU2F2 (POU class 2 homeobox 2)
- TSPAN4 (tetraspanin 4)
- ATXN2L (ataxin 2 like)
- ACOX1 (acyl-CoA oxidase 1)
- PREPL (prolyl endopeptidase like)
- MIIP (migration and invasion inhibitory protein)
- APOOL (apolipoprotein O like)
- KRT31 (keratin 31)
- COL18A1 (collagen type XVIII alpha 1 chain)
- BCLAF1 (BCL2 associated transcription factor 1)
- RNH1 (ribonuclease/angiogenin inhibitor 1)
- DYNC1LI2 (dynein cytoplasmic 1 light intermediate chain 2)
- PIGB (phosphatidylinositol glycan anchor biosynthesis class B)
